Set: Cephaeline
Species: Homo sapiens
Database: Enrichr library LINCS L1000 Chem Pert Consensus Sigs
Set type: genes differentially expressed after treatment with a drug or compound
Resource: https://maayanlab.cloud/sigcom-lincs/#/Download

Up-regulated or higher (236):
EMC9, TLK2, BIK, SCAF8, PRKRIP1, NR4A1, CADM1, PHIP, CXCL8, GTF2B, CYP1A1, ARID4B, ZFR, KMO, TAF2, TRMT13, CENPU, RHOB, EIF2B2, FNDC3B, ANXA3, RGS16, LMO3, SOCS3, GEM,
CDK7, KMT5B, AFG2B, LIF, IER2, JMJD6, ARFGAP2, PDGFC, SRSF11, SIK3, NRIP1, CSRP2, CNOT4, PPP1R12A, TTC17, SIRT1, NR1D2, TIPARP, BCL3, RCHY1, KRT15, NFKBIB, GPATCH8, NEDD9, ATAD2B,
IKBKE, PTBP2, DDX10, ZCCHC8, SPAG9, GGT1, THUMPD2, DUSP6, PPFIBP2, GADD45A, ZHX2, CDKN2AIP, TM4SF1, DDX47, MX2, RCOR3, ALKBH1, UIMC1, LANCL2, IFRD1, SUPT20H, APOLD1, KDM5B, ICAM1, PHF21A,
KIF18A, TCERG1, MTF2, DLC1, KRCC1, WASHC4, PSPC1, FOS, TUFT1, TESC, ARID5B, DDX56, TOGARAM1, RAE1, SNAPC1, ZEB1, TERF2IP, DEPP1, BRD2, ETNK1, PARP8, CCN1, HES1, CXCL2, IFI27,
ELF1, ATF3, ZNF140, NFKB1, ZNF451, YTHDC1, AMOTL2, DLX2, PPP1R10, STX1A, WEE1, ZNF410, CCL19, LIPG, SOBP, TM4SF4, ING3, JUNB, TMPRSS3, USP15, PPM1D, DMTF1, IER3, HMMR, TEX10,
PER1, TG, CCL2, GATA6, MED13, SLC12A2, SWAP70, TSC22D1, STK38L, FILIP1L, SNW1, ICAM2, CDK17, FOSL1, CCN2, PCF11, SMAD3, DDIT3, ZC3H12A, SQSTM1, CDH6, ZNF804A, IRF1, SCGB2A2, KCNJ16,
BTG2, U2SURP, HDAC9, GSPT2, CLK4, CCL20, FNTA, HCFC2, PER2, DNMBP, PPP1R15A, ZFP36, CLU, EFNA1, ODC1, PAN2, TPSAB1, TPSB2, FRY, SDC4, JMJD1C, INTS6, NGDN, FNBP4, KLF10,
USP11, CSGALNACT1, TNIK, DAAM1, JUN, IRS2, AREG, PHLDA1, ERBB4, DNAJB2, TNFAIP3, RELB, EPHA2, ZNF274, ARHGAP29, MAFF, UTP14A, KYNU, RBKS, CHIC2, DDB2, NAA16, TKTL1, POLR3C, SREK1,
PTGS2, USP47, PILRB, TSPAN4, YY1AP1, TSC22D2, BUB1, SPINK1, PLK2, IL6, UPF3B, NCAPG, ATF7IP, NFKBIA, CNTRL, TNFRSF12A, EGR1, ZNHIT6, AKAP8L, BEX1, CCNL1, KRT7, RSRC2, GADD45B, BIRC3,
BAZ2B, FLRT3, FOSB, SCYL3, SOX9, UBR4, UVRAG, IFT57, NFKBIE, RLF, CHMP4A

Down-regulated or lower (241):
ABHD2, ADAM10, ADAM9, ADCY7, ADIRF, AGPAT5, AIDA, AKR1C1, AKR1C2, ALDOA, ANPEP, AP3S1, ARPP19, ARRB2, ASNS, ATP1B3, ATP2A2, B4GALT5, B4GAT1, BAALC, BNIP3L, C1QB, CA12, CALHM2, CALU,
CAMK2N1, CANT1, CAP1, CBR1, CBS, CCNG1, CD14, CD164, CD99, CDK2AP1, CLCA4, CLIC1, CPOX, CPT1A, CRABP2, CSTA, CSTB, CTBP1, CTSB, CTSH, CTSL, CYB5R3, DAB2, DAG1, DBN1,
DCTPP1, DDIT4, DHCR7, DNAJB1, DNASE1L1, DPYSL2, DSTN, EIF2S3, EIF4EBP1, EIF5A, ENO2, EYA2, FABP5, FAM114A1, FCGR3B, FKBP11, FKBP1B, FKBP9, FSCN1, FTH1, FTO, G6PD, GALNT12, GCLM, GDE1,
GLO1, GLUD2, GLUL, GNAI2, GNPTAB, GPD1L, GPNMB, GPR137B, GRAMD4, GRN, GSR, HBB, HEBP2, HERPUD1, HMGB3, HMOX1, HS3ST1, HSPA1A, HSPA2, HSPA6, HSPA8, HSPD1, IDH1, IDO1, IFITM1,
IFITM2, IGFBP2, IMPA2, INSIG1, IRAK1, KAZN, KBTBD11, KDELR1, KDELR3, LAPTM4B, LASP1, LIPA, LITAF, LOX, LPCAT1, LYZ, MAN1A1, MAT2A, ME1, METTL9, MGST3, MLEC, MME, MMP10, MMP12,
MNDA, MPZL2, MREG, MSMO1, MT1M, MTHFD2, MUC4, MYO1D, NAGA, NCK2, NDRG2, NETO2, NMU, NT5DC2, NUCB2, NUPR1, OAT, OLFML3, P4HA2, P4HB, PCK1, PCNA, PCYOX1, PDIA3, PDIA4,
PDIA6, PGAM1, PGD, PGK1, PGM1, PHGDH, PIR, PKM, PPBP, PRDX1, PRDX4, PSAP, PSAT1, PTGIS, PTP4A2, PYCR1, QPRT, RAB40B, RBBP4, RBP1, RCN2, REXO2, RNASE1, RNASE6, RNASET2,
RPN2, RPS6KA2, S100A9, S100P, SAR1A, SARAF, SCD, SDC2, SEL1L, SEL1L3, SELENOP, SEMA3F, SERINC5, SERPINB3, SERPINB4, SERPINH1, SFN, SH3BGRL3, SKP2, SLC16A1, SLC17A5, SLC1A1, SLC1A5, SLC25A5, SLC31A1,
SLC33A1, SLC39A6, SLC7A1, SLC9D1, SNX10, SPCS3, SSR3, SST, SUMO3, TBC1D16, TBL1XR1, TFDP1, TFRC, TKT, TM9SF2, TMEM109, TMEM14A, TMEM230, TMEM50B, TMEM97, TPBG, TPD52L1, TPGS2, TPST2, TRAM1,
TSEN34, TSPAN13, TSPAN3, TTC3, TUBB, TUBB6, TWF2, TXN, UCHL1, URI1, USP46, VKORC1, WSB2, XBP1, XPOT, ZDHHC7
